Gene list: K562 UNC1999 1ΜM 24H
Species: Homo sapiens
Database: Enrichr library Sciplex Drug Perturbation Signatures 2025
Set type: genes differentially expressed after treatment with a drug or compound
Resource: https://jaspar.elixir.no/

Up-regulated or higher (498):
ABI1, ACD, ACOX1, ACTR3C, ACVR1, ADAMTSL4, ADD3, ADGRB3, ADGRV1, ADH5, ADIPOR2, AFDN, AFF1, AGFG1, AGO3, AK1, ALKBH1, AMMECR1, ANAPC16, ANKIB1, ANKRD17, ANO10, ANTXR2, ARHGAP11B, ARHGAP24,
ARHGAP6, ARHGEF2, ARID1B, ARIH1, ARL15, ARMC8, ASXL2, ATAD2, ATG2A, ATL2, ATP6V0A1, ATP6V1D, ATRX, AVL9, BABAM2, BBX, BCAS3, BCLAF1, BCR, BIRC6, BLTP3A, BLVRB, BMP2K, BRAT1, BRD4,
BRWD1, BSG, BUB3, C1D, CA8, CAMKMT, CANX, CBFA2T2, CCDC88A, CD46, CDK5RAP2, CEMIP2, CENPE, CENPP, CEP70, CEP85L, CERT1, CHD4, CHUK, CIRSR, CKAP5, CLASP1, CLASP2, CLCN3, CMIP,
CNNM2, CNTNAP2, COG5, COPE, COX5B, CPPED1, CPQ, CPSF7, CREB3L1, CSNK1A1, CSPP1, CSTPP1, CTSB, CUL3, CUL4A, CYBRD1, CYRIB, CYTH3, DCAF10, DCAKD, DDOST, DENND4A, DENND4C, DENND6A, DLGAP3,
DMD, DMTN, DMXL1, DNMBP, DNMT1, DOCK11, DPP9, DSCAM, DYNC1I2, E2F3, ECHDC1, EEF2K, EHBP1, EIF2AK3, EIF2S1, EIF2S2, EIF3H, ELAPOR2, ELF2, ELP3, EPB41, EPB41L2, EPS15, ESYT2, ETFA,
EXOC6, FAM91A1, FANCL, FARSA, FASN, FAXDC2, FBXL20, FBXO11, FBXO31, FBXO9, FBXW8, FKBP3, FLNB, FOXK1, FUBP1, GAB2, GABPB1, GALNT10, GAPDH, GATAD2B, GDI2, GDNF, GGA1, GGNBP2, GLE1,
GLG1, GLO1, GLYAT, GNAS, GNB1L, GOPC, GPATCH8, GPR137, HADHA, HBA1, HBA2, HBE1, HBG1, HBG2, HBZ, HECTD1, HERC4, HIPK3, HIRA, HMBS, HMGA1, HNRNPLL, IGF2BP3, INTS7, INTS9,
INVS, IP6K2, IPO9, IRF2BPL, KANSL1, KDELR2, KDM5C, KDM6A, KHDC1, KHDC4, KIAA0232, KIF13A, KIF14, KIF15, KIF16B, KIF20B, KIF2A, KIF3B, KIFC1, KMT2B, KMT2E, KRT8, LATS1, LCORL, LDHB,
LEMD3, LEPROTL1, LETMD1, LIMA1, LIN52, LMBR1, LMNA, LMTK2, LRCH3, LRPPRC, LUC7L, LUZP1, LYN, LYPLA1, LYPLAL1, MACO1, MACROH2A1, MAGI3, MANBA, MAP4K3, MAP4K4, MARCHF7, MBNL1, MBNL2, MCTS1,
MDH2, MDK, MED15, MEF2C, MFSD11, MIA3, MIB1, MIGA1, MKLN1, MLH1, MLXIPL, MMAB, MNAT1, MOB1B, MPG, MRPS18A, MRRF, MRTFB, MTA3, MTOR, MUSK, MYADM, MYL4, MYO9B, NAA25,
NBEAL1, NCAPG, NCOA1, NDUFA10, NDUFAF6, NEDD4, NEMF, NENF, NFATC2IP, NFATC3, NFIA, NIPSNAP2, NLK, NOC2L, NPLOC4, NR6A1, NRF1, NRIP1, NSMAF, NSMCE2, NSRP1, NUP62, NUP93, NUP98, OLA1,
OSBP, OSBPL3, P4HA1, PA2G4, PABPC1, PACS1, PAICS, PAPOLA, PAQR3, PAXIP1, PCGF5, PDCD6IP, PDE7A, PI4KB, PIK3CB, PIKFYVE, PITPNA, PKD1, PKM, PKP4, PLAGL1, PLEC, PLIN3, POLA2, POLE,
POU2F1, PPP1R12B, PPP6R3, PRDX5, PRELID2, PRKAR2B, PRKCB, PRR11, PSMB1, PTBP3, PTEN, PTPN11, PTPN18, PTPRB, PTRH2, PUM1, PUM2, PUM3, R3HCC1L, R3HDM2, RAB10, RAB3GAP1, RAB3GAP2, RAB40C, RAB6A,
RAB8B, RABGAP1L, RACK1, RAD51B, RAN, RAP1GDS1, RAVER2, RB1, RBFOX2, RBM4, RBSN, RCSD1, RETREG3, REV1, REXO5, RFX2, RNASE3, RORA, RPL18, RPL37A, RPL38, RPS20, RPS23, RPS29, RPS5,
RSF1, RSRP1, RTF2, RUFY1, RUSC2, RYK, SANBR, SBNO1, SCAF8, SEC13, SEC24D, SENP6, SERBP1, SESN2, SF3B3, SFXN5, SGMS1, SHLD2, SKI, SLC25A13, SLC25A2, SLC25A37, SLC39A11, SLC4A2, SLC71A2,
SLC7A11, SLF1, SMAD3, SMAD6, SMC3, SMG1, SNX29, SNX6, SNX9, SORCS1, SORT1, SOS1, SOX6, SPAG9, SQLE, SREBF1, SRPK2, SSBP3, ST3GAL2, ST7L, STAM, STAT5B, STAU1, STEAP1B, STIM1,
STK24, STRBP, STXBP5, STYXL1, SUSD1, TAB2, TAF12, TAF15, TAF4B, TAGLN2, TANK, TAPBP, TBC1D4, TBC1D5, TBK1, TCERG1, TCTN3, TFF1, TFR2, TGFBR3, THRAP3, TIMM17A, TM2D1, TM9SF4, TMCO1,
TMEM116, TMEM131, TMEM164, TMEM168, TMEM181, TMEM209, TMEM267, TMEM63A, TMOD1, TNPO1, TNRC6A, TNRC6B, TOP6BL, TOR1AIP1, TP53BP1, TPCN1, TPST2, TPX2, TRAM1, TRAM2, TRANK1, TRAP1, TRIM33, TRIP4, TRRAP,
TUBA1B, TXK, TXNDC9, TXNL4A, TYW1B, UBE2H, UBE2J1, UBR3, UBR5, UBTF, UFD1, UIMC1, UNC13D, USO1, USP33, USP48, USP49, USP53, USP9X, VIRMA, VKORC1L1, VPS13C, VPS33B, VPS54, VTA1,
VWA8, WDR4, WDSUB1, XPO1, XPO4, XRN1, XRRA1, ZC3HAV1, ZCCHC7, ZDHHC14, ZEB2, ZFAND6, ZFPM2, ZMYND8, ZNF148, ZNF266, ZNF282, ZNF398, ZNF451, ZNF518A, ZNF623, ZNF638, ZNF655

Down-regulated or lower (499):
ABCC1, ABL1, ACADM, ACBD6, ACLY, ACSL3, ACSS2, ACTR3, ADAMTS14, ADAMTS3, ADNP, AFG3L2, AGPAT5, AHCYL2, AHNAK, AKAP8, AKAP9, AKR1A1, ALG13, ANKRD26, ANKRD27, ANKRD28, ANXA1, ANXA2, AOPEP,
APLP2, APOC1, ARFGEF2, ARHGAP21, ARHGEF6, ARID4B, ASF1B, ASPM, ASXL1, ATAD5, ATG10, ATG7, ATOSA, ATP11B, ATP2A2, ATP6V1F, B4GALT5, BAIAP2L1, BCAT1, BICD1, BTBD1, BTBD9, BZW2, CALM1, CALN1,
CALU, CAPN2, CAPRIN1, CAPZB, CARD11, CBL, CCDC47, CCDC57, CCDC91, CCNY, CD44, CDC25C, CDC5L, CDCP1, CDH12, CEP192, CEP95, CHML, CHST11, CLSPN, CLTCL1, CMBL, CMTM4, CNKSR3, CNOT1,
CORO2A, CRADD, CRKL, CTBP2, CTNNB1, CTPS1, CTSC, CTSH, DAND5, DAPK1, DDHD1, DDX52, DDX56, DDX6, DENND1B, DGCR2, DHX15, DHX9, DIAPH1, DLG1, DLGAP4, DMAC2L, DNAH14, DNAJC2, DPEP2,
DPH6, DSTYK, DYNC1H1, ECPAS, EEA1, EGLN1, EIF3A, EIF4EBP2, EIF5B, ELOF1, ENO1, ENOSF1, ENPP3, ENSA, ERI3, ESF1, ETF1, ETV6, EXOC4, EXT1, FAF1, FAM178B, FANCI, FASTKD1, FBXL13,
FBXO34, FDPS, FGF13, FHIT, FLNA, FNBP1, FNDC3B, FOXJ3, FTH1, GAK, GALNT15, GALNT5, GARRE1, GART, GATAD2A, GBE1, GCLM, GLCCI1, GLRX3, GLUL, GLYR1, GMDS, GMEB1, GMPS, GNB1,
GOLGA4, GPC5, GPHN, GRAP2, GSE1, GSPT1, GSR, GTF2H1, GTF2IRD1, GTPBP10, GUSB, HCFC1, HECTD4, HELZ, HFM1, HIC2, HIP1, HMGCS1, HNRNPD, HNRNPR, HNRNPU, HP1BP3, HPCAL1, HSP90AA1, HSP90B1,
HSPA4L, HSPA5, HSPD1, HSPG2, HYCC1, IARS1, IGF2BP1, IGF2R, IKZF1, ILF3, ILRUN, IMMP2L, INTS1, INTS6, IPO7, ITFG1, ITPRID2, JARID2, JMJD1C, KANK2, KAT2B, KATNIP, KAZN, KCNQ5, KCTD20,
KDM2A, KDM4B, KDM5A, KHSRP, KIAA1958, KIDINS220, KIF21A, KIF24, KIZ, KLHL18, KLHL22, KLHL23, KLHL5, KMT2C, LAMTOR1, LAPTM4B, LARP1, LCOR, LDLR, LIN28B, LPCAT3, LRRC8B, LTBP1, LUC7L3, MACC1,
MACF1, MADD, MAN2A2, MAP2K2, MAP3K4, MAP3K5, MAP3K7, MAP4, MAPK8, MARCHF3, MARK3, MBD4, MBOAT7, MCAM, MCM4, MECP2, MED12, MEGF8, METAP1, MICAL2, MICU1, MIPOL1, MKI67, MLEC, MLXIP,
MORF4L2, MROH1, MRPL13, MRPS25, MRPS27, MRTFA, MRTO4, MSH2, MSMO1, MTCH2, MTREX, MVD, MYL6, MYO16, MYO18B, MYO1D, NAA50, NARS2, NASP, NBAS, NCKAP1, NCR3LG1, NDUFAF2, NDUFB9, NDUFS1,
NFAT5, NFIB, NFKB1, NFX1, NMU, NR2F2, NSD3, NT5C3A, NUCKS1, NUMB, NUP214, NVL, OGDH, ORAI2, ORC5, OSBPL8, OTUD7B, P2RX1, P4HB, PACSIN2, PANK3, PARN, PCCA, PCDHB16, PCM1,
PDE8A, PDSS2, PELI1, PGK1, PGPEP1, PHTF1, PIAS1, PIK3R4, PIP4K2A, PKIB, PLCL1, PLEKHB2, PLOD1, PMEPA1, POLA1, POLR1B, POTEF, PPIL2, PPIP5K2, PPM1D, PPM1G, PPP1CA, PPP1R21, PPP2R2A, PPP2R5C,
PPP6R2, PRAME, PRKAR1B, PRKCA, PRMT2, PRPF40A, PRR16, PRRC2B, PRRC2C, PSMA1, PSMD1, PSMD11, PTGER3, PTP4A2, PTPRS, QKI, RAB28, RABEPK, RAI1, RBM15, RC3H1, RCC2, RCOR3, RDH11, RELN,
RERE, RFX7, RHBDD1, RHCE, RHD, RHOBTB3, RIPK1, RNASE1, RNASE12, RNF10, RNF121, RNF130, RNF145, RNF169, RNF24, RNGTT, ROCK1, ROCK2, RPL12, RPL19, RPL22, RPL23, RPL27A, RPL29, RPL30,
RPL35, RPL7L1, RPLP1, RPRD2, RPS12, RPS16, RPS2, RPS3, RPS6, RPS9, RPSA, RREB1, RTN3, RTN4, SAMSN1, SARS2, SATB2, SCAF4, SCAND3, SCN9A, SEC24A, SEC31A, SEC63, SERF2, SERTAD2,
SETD2, SFSWAP, SIPA1L1, SKAP2, SLC16A1, SLC20A1, SLC25A36, SLC2A3, SLC38A2, SLC39A14, SLC44A5, SLC7A6, SMAD2, SMG6, SMURF1, SMURF2, SMYD3, SND1, SNF8, SNRPB, SOS2, SPPL3, SPTBN1, SRBD1, SREBF2,
SRRM2, SS18, SSBP2, ST8SIA6, STIP1, STMN1, STON2, STX2, SUMF2, SZRD1, TAC4, TAOK1, TBCD, TCF12, TFCP2, TFPI, TFRC, TGFB1, TIMP1, TJP1, TLN1, TMBIM6, TMSB10, TNPO2, TNPO3,
TOP1, TOP2B, TOR1AIP2, TRAK1, TRIM24, TRPC4AP, TSC22D2, TTC3, TTC33, TTF2, TXNDC11, UBA6, UBE2G2, UBE2R2, UBE3D, UBN2, UBXN7, UGDH, UGGT2, UPF3A, UPF3B, USP1, USP7, UTP20, VEGFA,
VEZT, VIM, VRK1, WAC, WBP1L, WDFY2, WDPCP, WDR12, WDR20, WWP2, XRCC5, XXYLT1, YARS2, YES1, YIPF4, YWHAB, YWHAQ, ZBTB20, ZBTB38, ZC3H3, ZCCHC8, ZFAND3, ZFR, ZNF326
